CPC007 HA1E 24H-piceatannol-10.0
Homo sapiens, Enrichr library LINCS L1000 Chem Pert

Set type: genes differentially expressed after treatment with a drug or compound
Resource: https://clue.io/

Up-regulated or higher (59):
ABHD4 ABHD6 ABI2 ACKR4 ADAMTS13 AMZ2 APAF1 APOE ARHGAP25 BCKDHB CA14 CACNA1I CASP1 CD163 CDK10 CLCNKB CMAS CNNM3 DBP DDX60 DENR FGF14 FMO5 FUBP1 GATA3
GRIN1 HOOK2 HTR3A IL17RC INVS IPO7 ITGA2B ITGA4 KAT7 KAZN KCNMA1 KDM4B KHDRBS3 LEPR LINC00472 MAPRE3 MVB12B NR0B1 NR0B2 NRG1 PGRMC1 PNLIPRP1 PODNL1 PRY PTK2B
RHOV RNF34 TADA3 TAOK2 TJAP1 TRPM3 VIPAS39 XK XPNPEP2

Down-regulated or lower (44):
- FAIM (Fas apoptotic inhibitory molecule)
- ANKRA2 (ankyrin repeat family A member 2)
- RNH1 (ribonuclease/angiogenin inhibitor 1)
- CHPF2 (chondroitin polymerizing factor 2)
- CHRNG (cholinergic receptor nicotinic gamma subunit)
- AP1M2 (adaptor related protein complex 1 subunit mu 2)
- EIF4E (eukaryotic translation initiation factor 4E)
- DHRS7 (dehydrogenase/reductase 7)
- DNAJB5 (DnaJ heat shock protein family (Hsp40) member B5)
- NPR2 (natriuretic peptide receptor 2)
- FNDC4 (fibronectin type III domain containing 4)
- UBE2J1 (ubiquitin conjugating enzyme E2 J1)
- ERBIN (erbb2 interacting protein)
- TALDO1 (transaldolase 1)
- NOTCH1 (notch receptor 1)
- ADRB2 (adrenoceptor beta 2)
- HLTF (helicase like transcription factor)
- BATF (basic leucine zipper ATF-like transcription factor)
- CCDC59 (coiled-coil domain containing 59)
- IKBKE (inhibitor of nuclear factor kappa B kinase subunit epsilon)
- COPS8 (COP9 signalosome subunit 8)
- CASP1 (caspase 1)
- C1RL (complement C1r subcomponent like)
- CHRNA3 (cholinergic receptor nicotinic alpha 3 subunit)
- AKAP13 (A-kinase anchoring protein 13)
- CDC23 (cell division cycle 23)
- HLF (HLF transcription factor, PAR bZIP family member)
- SPEN (spen family transcriptional repressor)
- IDH3G (isocitrate dehydrogenase (NAD(+)) 3 non-catalytic subunit gamma)
- IFT74 (intraflagellar transport 74)
- CDC14B (cell division cycle 14B)
- RADX (RPA1 related single stranded DNA binding protein, X-linked)
- C11orf71 (chromosome 11 open reading frame 71)
- COPS7B (COP9 signalosome subunit 7B)
- EGFR (epidermal growth factor receptor)
- HADHA (hydroxyacyl-CoA dehydrogenase trifunctional multienzyme complex subunit alpha)
- APRT (adenine phosphoribosyltransferase)
- EPS8L2 (EPS8 signaling adaptor L2)
- RFX5 (regulatory factor X5)
- CHD7 (chromodomain helicase DNA binding protein 7)
- XBP1 (X-box binding protein 1)
- CYP4A11 (cytochrome P450 family 4 subfamily A member 11)
- DCAF6 (DDB1 and CUL4 associated factor 6)
- AGO1 (argonaute RISC component 1)
